# CPC012 NPC 24H-t542500-10.0

Organism: Homo sapiens
Source: Enrichr library LINCS L1000 Chem Pert
Set type: genes differentially expressed after treatment with a drug or compound
Resource: https://clue.io/

Up-regulated or higher (96):
AAGAB AAK1 AARS1 ACAD8 ADAMTSL2 AFF1 AGFG2 AKAP13 ANK2 AOC2 AOX1 APOA1 ATP6V0E1 BCL7C CACNA1I CCND2 CLCNKB CRAT CTSL DDX31 DEPTOR DKK3 DNAJB2 DYRK2 EDA2R
EI24 EIF3A GFI1 GMPPA GNL3L GSAP H2BC8 HNRNPH3 IL16 IPPK ITGA2B KCNMA1 KLHL27 L1CAM LOXL2 MAP2K2 MBNL1 MEIS3P1 MPZL1 MT1G MTMR1 MTMR7 NBR1 NCR3 NEU2
NPEPL1 NQO2 NR0B2 NRP2 NSUN6 NTRK2 PAH PCDH1 PDE4DIP PDE6G PKLR PLSCR2 PLXDC1 PLXNB1 PODXL POLR3F PPP1R14B PRAMEF11 PRKCH PRX PTPN21 QKI RASL10A RBMS1 RFPL2
RFX1 RIMS2 RNASEH2A RPL18 RRS1 SERPINB3 SLC29A1 SLC30A10 SLC38A6 SOD2 SPINK2 SPPL2B SQLE SRC SRPK3 TCP10L TDRD3 TNFRSF11B TNPO2 WNT7A WSB2

Down-regulated or lower (141):
- PGRMC1 (progesterone receptor membrane component 1)
- C1QBP (complement C1q binding protein)
- EEA1 (early endosome antigen 1)
- CD55 (CD55 molecule (Cromer blood group))
- GTF2H5 (general transcription factor IIH subunit 5)
- CNN3 (calponin 3)
- ARHGAP1 (Rho GTPase activating protein 1)
- VPS28 (VPS28 subunit of ESCRT-I)
- CNPY2 (canopy FGF signaling regulator 2)
- EFCAB11 (EF-hand calcium binding domain 11)
- DENND4C (DENN domain containing 4C)
- JUN (Jun proto-oncogene, AP-1 transcription factor subunit)
- ASGR2 (asialoglycoprotein receptor 2)
- CHKA (choline kinase alpha)
- CPNE6 (copine 6)
- DBNDD1 (dysbindin domain containing 1)
- LSR (lipolysis stimulated lipoprotein receptor)
- RETREG2 (reticulophagy regulator family member 2)
- ATP6V1D (ATPase H+ transporting V1 subunit D)
- CASP6 (caspase 6)
- APOC4 (apolipoprotein C4)
- ELAVL1 (ELAV like RNA binding protein 1)
- CA12 (carbonic anhydrase 12)
- YME1L1 (YME1 like 1 ATPase)
- GRK3 (G protein-coupled receptor kinase 3)
- CPNE1 (copine 1)
- CCN2 (cellular communication network factor 2)
- CIAO3 (cytosolic iron-sulfur assembly component 3)
- TIMM17B (translocase of inner mitochondrial membrane 17B)
- CASP7 (caspase 7)
- SRC (SRC proto-oncogene, non-receptor tyrosine kinase)
- ZNF862 (zinc finger protein 862)
- BLCAP (BLCAP apoptosis inducing factor)
- CASP2 (caspase 2)
- GNB5 (G protein subunit beta 5)
- HNRNPL (heterogeneous nuclear ribonucleoprotein L)
- BAD (BCL2 associated agonist of cell death)
- CCNC (cyclin C)
- NTRK2 (neurotrophic receptor tyrosine kinase 2)
- ASPH (aspartate beta-hydroxylase)
- CADM4 (cell adhesion molecule 4)
- IKBKE (inhibitor of nuclear factor kappa B kinase subunit epsilon)
- CRB1 (crumbs cell polarity complex component 1)
- HIF3A (hypoxia inducible factor 3 subunit alpha)
- ANKRD13C-DT (ANKRD13C divergent transcript)
- ECPAS (Ecm29 proteasome adaptor and scaffold)
- EVX1 (even-skipped homeobox 1)
- GYG2 (glycogenin 2)
- DOK4 (docking protein 4)
- PMPCA (peptidase, mitochondrial processing subunit alpha)
- AVEN (apoptosis and caspase activation inhibitor)
- PNLIPRP2 (pancreatic lipase related protein 2 (gene/pseudogene))
- GAPVD1 (GTPase activating protein and VPS9 domains 1)
- ARHGAP35 (Rho GTPase activating protein 35)
- IFNA2 (interferon alpha 2)
- CENPN (centromere protein N)
- DFFB (DNA fragmentation factor subunit beta)
- ITGB3 (integrin subunit beta 3)
- HFE (homeostatic iron regulator)
- FAXDC2 (fatty acid hydroxylase domain containing 2)
- PIK3R4 (phosphoinositide-3-kinase regulatory subunit 4)
- MFNG (MFNG O-fucosylpeptide 3-beta-N-acetylglucosaminyltransferase)
- APRT (adenine phosphoribosyltransferase)
- EPS8 (EGFR pathway substrate 8, signaling adaptor)
- DDR1 (discoidin domain receptor tyrosine kinase 1)
- COCH (cochlin)
- ARHGAP28 (Rho GTPase activating protein 28)
- GOLPH3L (golgi phosphoprotein 3 like)
- DBT (dihydrolipoamide branched chain transacylase E2)
- FN3K (fructosamine 3 kinase)
- CALB2 (calbindin 2)
- CALML5 (calmodulin like 5)
- NGRN (neugrin, neurite outgrowth associated)
- EPX (eosinophil peroxidase)
- KCNA6 (potassium voltage-gated channel subfamily A member 6)
- DPT (dermatopontin)
- ST3GAL6 (ST3 beta-galactoside alpha-2,3-sialyltransferase 6)
- DHRS2 (dehydrogenase/reductase 2)
- IFRD1 (interferon related developmental regulator 1)
- GABRG2 (gamma-aminobutyric acid type A receptor subunit gamma2)
- ILK (integrin linked kinase)
- LINC00652 (long independently transcribed non-coding RNA 652)
- EIF1AX (eukaryotic translation initiation factor 1A X-linked)
- ESPL1 (extra spindle pole bodies like 1, separase)
- C2CD2L (C2CD2 like)
- DEPDC5 (DEP domain containing 5, GATOR1 subcomplex subunit)
- IDH2 (isocitrate dehydrogenase (NADP(+)) 2)
- NR2F6 (nuclear receptor subfamily 2 group F member 6)
- ZNF821 (zinc finger protein 821)
- RARB (retinoic acid receptor beta)
- STAMBP (STAM binding protein)
- KIFBP (kinesin family binding protein)
- NAXD (NAD(P)HX dehydratase)
- TRAPPC13 (trafficking protein particle complex subunit 13)
- CEBPE (CCAAT enhancer binding protein epsilon)
- CPLANE1 (ciliogenesis and planar polarity effector complex subunit 1)
- RAI14 (retinoic acid induced 14)
- CYP1A1 (cytochrome P450 family 1 subfamily A member 1)
- NPBWR2 (neuropeptides B and W receptor 2)
- ADI1 (acireductone dioxygenase 1)
- EPAS1 (endothelial PAS domain protein 1)
- ADAM28 (ADAM metallopeptidase domain 28)
- RAB27A (RAB27A, member RAS oncogene family)
- FETUB (fetuin B)
- EGR4 (early growth response 4)
- EED (embryonic ectoderm development)
- STAT5B (signal transducer and activator of transcription 5B)
- ZMYM2 (zinc finger MYM-type containing 2)
- C1QL1 (complement C1q like 1)
- AICDA (activation induced cytidine deaminase)
- NPR2 (natriuretic peptide receptor 2)
- LINC00574 (long independently transcribed non-coding RNA 574)
- ASIC3 (acid sensing ion channel subunit 3)
- UTP25 (UTP25 small subunit processome component)
- C1GALT1 (core 1 synthase, glycoprotein-N-acetylgalactosamine 3-beta-galactosyltransferase 1)
- CDC14B (cell division cycle 14B)
- COL10A1 (collagen type X alpha 1 chain)
- COMMD10 (COMM domain containing 10)
- ALDH18A1 (aldehyde dehydrogenase 18 family member A1)
- TGFBR2 (transforming growth factor beta receptor 2)
- GGCX (gamma-glutamyl carboxylase)
- CYB561D2 (cytochrome b561 family member D2)
- KIAA0319L (KIAA0319 like)
- ATXN7L1 (ataxin 7 like 1)
- DOCK5 (dedicator of cytokinesis 5)
- ERMP1 (endoplasmic reticulum metallopeptidase 1)
- HNRNPA3 (heterogeneous nuclear ribonucleoprotein A3)
- KCND2 (potassium voltage-gated channel subfamily D member 2)
- CAPNS1 (calpain small subunit 1)
- CALR (calreticulin)
- FOLH1 (folate hydrolase 1)
- ADCY2 (adenylate cyclase 2)
- ATP2B3 (ATPase plasma membrane Ca2+ transporting 3)
- LINC01558 (long intergenic non-protein coding RNA 1558)
- KDM5A (lysine demethylase 5A)
- CD27 (CD27 molecule)
- CCDC170 (coiled-coil domain containing 170)
- FBXW7 (F-box and WD repeat domain containing 7)
- ATP6V0A2 (ATPase H+ transporting V0 subunit a2)
- FOS (Fos proto-oncogene, AP-1 transcription factor subunit)
- CDK16 (cyclin dependent kinase 16)
